# CPC006 NCIH596 6H-BRD-A36630025-0.35

Organism: Homo sapiens
Source: Enrichr library LINCS L1000 Chem Pert
Set type: genes differentially expressed after treatment with a drug or compound
Resource: https://clue.io/

Up-regulated or higher (98):
PPIA, PAGR1, HEMK1, DGCR6L, DBI, DGCR11, ARHGAP33, ITGA4, PPP1CC, BAP1, SH3BP5, UTP14A, CYP2A7, EN1, KDM4A, MT1G, PHKB, TASOR, AMDHD2, HNF4G, OGFRL1, DDB2, ITGB1, ATP2B1, UBQLN2,
CCR9, MTMR7, JPT2, ATP1A1, ARID5B, CARMIL1, ARHGAP35, CALHM2, HTR5A, TCERG1, MAP2K2, AK2, HOMER2, CD4, ZNF451, ARSD, BTN2A2, TCP10L3, NBR1, MEIS3P1, PRR14, USP7, CCHCR1, FOXC2, ELAVL2,
ATXN10, FZD3, LSM14A, DDX28, NR0B1, APOE, ATP6V1A, NOX4, ANKRA2, KRT5, ITM2B, SMYD3, CDK18, GDF10, NR1H2, CCKBR, P4HTM, ARL6IP1, CCDC59, CALU, CHD8, KIF18B, UBE2C, AKR1B1, HERC6,
AP2S1, ATP2B3, LAP3, NCR3, TBC1D1, TAF4, COPZ2, ZNF148, TUBB6, PRCP, GYS1, CD44, C11orf71, KAZALD1, CDC40, ALDOC, CEP83, AQP1, GPR22, BCLAF1, PCMT1, NR0B2, GNL3L

Down-regulated or lower (50):
ABCC6, ACADL, ADGRB1, ADRB3, ALDH6A1, AMIGO2, AMZ2, AP3S2, APEH, ARL3, ASPN, ATP5MJ, ATRX, B3GALT1, B9D2, BAD, BAHD1, BCAT2, BIRC5, BRCA2, BTF3, CAPRIN1, CASKIN2, CCL19, CD55,
CD81, CEP85, CHN2, CLN3, CPNE6, CRB1, DAXX, DDX27, EIF2B3, EP300, EPHB1, ESRRA, FAM50A, GABRR2, GNG11, ID2, NPHS1, OXCT1, PIN1, PRKACA, PRKAR1A, PTK2B, RETREG2, STAT5B, TMEM267
